Gene set: etamsylate-2915
Species: Homo sapiens
Database: Harmonizome dataset CMAP Signatures of Differentially Expressed Genes for Small Molecules
Set type: small molecule perturbation
Association: gene-small molecule associations by differential expression of gene following small molecule perturbation
Measurement: gene expression by microarray

Increased expression (100):
ADD2 ALX3 ANKEF1 ARHGAP26 ARHGEF15 BMP8A BTRC BUB1 C14orf132 CARD14 CD1E CDC42BPA CELA2B CGA CLCN4 DAPK2 DAPK3 DDR1 DMWD DNAJA4 DOCK6 ECE1 EPB41L4B EPM2A FGA
FN1 FOLH1 FUT7 FXYD3 GBP1 GLP1R GPLD1 GSN-AS1 GUK1 HHLA1 HLCS HMOX2 HSD17B6 HTR4 HTR7P1 HYAL1 IGFBP6 IGLV1-44 IL17RB IL27RA IL3RA IL9R IMPG2 INA ISG20L2
ITGA2B ITGB4 KL LEF1 LEPR LMNA MED16 MLPH MMP13 MNMIP1 MST1 NANOG NEU3 NPY4R NR6A1 NRF1 NTRK2 OAS2 OR7E156P OVGP1 PDCD6 PDE8B PEX3 PHC3 PLD3
PLK3 PML PPIL2 PPP4R4 PRO2964 PRX PTCRA PTPRF PTPRS RAP1GAP2 RBM12B RSPH14 RYR2 SDC1 SLC12A8 SMARCD3 SPACA9 SPAM1 ST8SIA3 TMEM63A WIPI2 ZFP64 ZNF34 ZNF407 ZNF528

Decreased expression (97):
MAST3, MINDY3, DNAJC17, MPDU1, BBS7, PLEKHA5, ARHGEF1, VPS37B, ICAM4, PCOLCE2, KCNK5, LZTR1, RRN3, GIMAP6, DNAJA2, KPNA4, SLC38A6, RHOH, CDKN2D, FADS2, TAOK1, YTHDF3, ABCA5, TRIM36, RARS1,
MICB, TRAPPC11, ISG15, STAM, ITPA, TTC33, MBD5, BRIX1, CYB5R1, SOAT1, FANCC, PRKAR2B, BMI1, SECISBP2, CAAP1, NEIL3, ZMAT3, CLCN6, ZNF273, AGO4, SEC22A, VPS54, SH3YL1, LNPEP, GRWD1,
MIS12, LYSET, EOGT, CLDND1, DNMBP, ETAA1, NRBF2, TEC, WDR5B, EXD2, HCAR3, TAF11, ACYP1, MANEA, CRTAP, LIG4, POLM, CCL4, HMGA2, ZNF184, QPCT, PLA2G12A, SNX16, GPR137B, DNAJC1,
CILK1, SREBF1, ZBED1, ANP32A-IT1, ZNF529, ZNF32, EGR2, APOBEC3B, GRAMD1B, BCOR, NPIPB15, TOPORS, CRY1, RANGAP1, KBTBD4, GUSBP3, ACSL4, CEP72, PIGA, ERCC5, POR, VCPKMT
